# CPC015 A549 24H-amlodipine besylate-10.0

Organism: Homo sapiens
Source: Enrichr library LINCS L1000 Chem Pert
Set type: genes differentially expressed after treatment with a drug or compound
Resource: https://clue.io/

Up-regulated or higher (93):
- SIRT3 (sirtuin 3)
- DHRS2 (dehydrogenase/reductase 2)
- NHLRC2 (NHL repeat containing 2)
- DNAJC22 (DnaJ heat shock protein family (Hsp40) member C22)
- DNAJC9 (DnaJ heat shock protein family (Hsp40) member C9)
- CIZ1 (CDKN1A interacting zinc finger protein 1)
- ABCA6 (ATP binding cassette subfamily A member 6)
- EP400 (E1A binding protein p400)
- NR0B2 (nuclear receptor subfamily 0 group B member 2)
- NAXD (NAD(P)HX dehydratase)
- DSG2 (desmoglein 2)
- ADAR (adenosine deaminase RNA specific)
- PCNX4 (pecanex 4)
- GHR (growth hormone receptor)
- ALDH9A1 (aldehyde dehydrogenase 9 family member A1)
- ATXN7L1 (ataxin 7 like 1)
- PTGER4 (prostaglandin E receptor 4)
- CASP10 (caspase 10)
- GUCY1B2 (guanylate cyclase 1 soluble subunit beta 2 (pseudogene))
- CRAT (carnitine O-acetyltransferase)
- ABL1 (ABL proto-oncogene 1, non-receptor tyrosine kinase)
- NOTCH1 (notch receptor 1)
- RAE1 (ribonucleic acid export 1)
- APMAP (adipocyte plasma membrane associated protein)
- DLGAP4 (DLG associated protein 4)
- ELP4 (elongator acetyltransferase complex subunit 4)
- ADGRE5 (adhesion G protein-coupled receptor E5)
- IL1R1 (interleukin 1 receptor type 1)
- FRS2 (fibroblast growth factor receptor substrate 2)
- MISP (mitotic spindle positioning)
- CDK2 (cyclin dependent kinase 2)
- HUS1 (HUS1 checkpoint clamp component)
- AMOT (angiomotin)
- CHRDL1 (chordin like 1)
- AUP1 (AUP1 lipid droplet regulating VLDL assembly factor)
- FZD9 (frizzled class receptor 9)
- PVR (PVR cell adhesion molecule)
- DLGAP1 (DLG associated protein 1)
- NPRL2 (NPR2 like, GATOR1 complex subunit)
- CLTA (clathrin light chain A)
- CNOT6 (CCR4-NOT transcription complex subunit 6)
- CASP1 (caspase 1)
- KIAA0753 (KIAA0753)
- NIPSNAP1 (nipsnap homolog 1)
- CA12 (carbonic anhydrase 12)
- TMEM230 (transmembrane protein 230)
- HMGXB4 (HMG-box containing 4)
- ARHGAP11A (Rho GTPase activating protein 11A)
- PMAIP1 (phorbol-12-myristate-13-acetate-induced protein 1)
- HOOK2 (hook microtubule tethering protein 2)
- ZC3H7B (zinc finger CCCH-type containing 7B)
- ARHGAP28 (Rho GTPase activating protein 28)
- CDK4 (cyclin dependent kinase 4)
- BEX4 (brain expressed X-linked 4)
- FBXO38 (F-box protein 38)
- TIPARP (TCDD inducible poly(ADP-ribose) polymerase)
- CLEC2B (C-type lectin domain family 2 member B)
- PROS1 (protein S)
- LILRA6 (leukocyte immunoglobulin like receptor A6)
- CLPX (caseinolytic mitochondrial matrix peptidase chaperone subunit X)
- TRIM2 (tripartite motif containing 2)
- EAF2 (ELL associated factor 2)
- MSH6 (mutS homolog 6)
- ADAP1 (ArfGAP with dual PH domains 1)
- CAPRIN1 (cell cycle associated protein 1)
- CRADD (CARD and death domain containing adaptor protein)
- CASQ2 (calsequestrin 2)
- CBFA2T2 (CBFA2/RUNX1 partner transcriptional co-repressor 2)
- EEF1D (eukaryotic translation elongation factor 1 delta)
- CLEC1B (C-type lectin domain family 1 member B)
- STAMBP (STAM binding protein)
- SLC27A3 (solute carrier family 27 member 3)
- FAM174B (family with sequence similarity 174 member B)
- STK10 (serine/threonine kinase 10)
- NR0B1 (nuclear receptor subfamily 0 group B member 1)
- DHRS9 (dehydrogenase/reductase 9)
- NR2E3 (nuclear receptor subfamily 2 group E member 3)
- ANKMY1 (ankyrin repeat and MYND domain containing 1)
- CFAP45 (cilia and flagella associated protein 45)
- NUBPL (NUBP iron-sulfur cluster assembly factor, mitochondrial)
- AKR1C1 (aldo-keto reductase family 1 member C1)
- RELB (RELB proto-oncogene, NF-kB subunit)
- FAM184A (family with sequence similarity 184 member A)
- ABI3BP (ABI family member 3 binding protein)
- GNB5 (G protein subunit beta 5)
- ALDOA (aldolase, fructose-bisphosphate A)
- ATP6V0E1 (ATPase H+ transporting V0 subunit e1)
- BATF (basic leucine zipper ATF-like transcription factor)
- CDC20 (cell division cycle 20)
- GPATCH1 (G-patch domain containing 1)
- EPHB2 (EPH receptor B2)
- DYNLT3 (dynein light chain Tctex-type 3)
- ADCY9 (adenylate cyclase 9)

Down-regulated or lower (61):
ALG12, ALPK1, ANGPT2, APBA1, ATP2A3, AURKA, BABAM2, BICD2, C1orf35, CAD, CAPN10, CCDC81, CDK10, CEP104, CEP290, CEP85, CLDN15, COBLL1, CYP3A43, CYP51A1, DDX19A, DDX60, DNAH9, ECEL1, EID1,
ELAC2, GAPDH, HCN2, IFNA2, IKBKE, INHBE, IPO9, KCNS3, MTCL1, NPEPL1, NPHS1, NRG1, PDGFA, PEA15, PIGH, PKLR, PODNL1, PPID, PPP6R1, PTPN21, RADX, RC3H2, REEP4, RHOV, RPA1,
RREB1, SKP1, SLC14A2, SOX11, SPEN, TICAM1, TNIP1, TSPAN4, WNT7A, WSB2, ZNF839
